Organism: Homo sapiens
Source: Harmonizome dataset LINCS L1000 CMAP Signatures of Differentially Expressed Genes for Small Molecules
Set type: small molecule perturbation
Association: gene-small molecule associations by differential expression of gene following small molecule perturbation
Measurement: gene expression by L1000 assay

Increased expression (57):
- 1060P11.3
- APBB2 (amyloid beta precursor protein binding family B member 2)
- APOBEC3G (apolipoprotein B mRNA editing enzyme catalytic subunit 3G)
- ARL4C (ARF like GTPase 4C)
- BMP4 (bone morphogenetic protein 4)
- CAMK2N1 (calcium/calmodulin dependent protein kinase II inhibitor 1)
- CASP1 (caspase 1)
- CD14 (CD14 molecule)
- CD163 (CD163 molecule)
- CD40 (CD40 molecule)
- COXFA4L2 (cytochrome c oxidase hypoxia associated subunit FA4L2)
- CXCL10 (C-X-C motif chemokine ligand 10)
- CXCL11 (C-X-C motif chemokine ligand 11)
- CXCL9 (C-X-C motif chemokine ligand 9)
- CXCR4 (C-X-C motif chemokine receptor 4)
- EGFL6 (EGF like domain multiple 6)
- GBP1 (guanylate binding protein 1)
- GUCY1A1 (guanylate cyclase 1 soluble subunit alpha 1)
- H1-2 (H1.2 linker histone, cluster member)
- IDO1 (indoleamine 2,3-dioxygenase 1)
- IFNAR1 (interferon alpha and beta receptor subunit 1)
- IVNS1ABP (influenza virus NS1A binding protein)
- LPAR6 (lysophosphatidic acid receptor 6)
- MPZL2 (myelin protein zero like 2)
- NEB (nebulin)
- NGRN (neugrin, neurite outgrowth associated)
- NVL (nuclear VCP like)
- ORC1 (origin recognition complex subunit 1)
- PBX3 (PBX homeobox 3)
- PIK3CA (phosphatidylinositol-4,5-bisphosphate 3-kinase catalytic subunit alpha)
- PLCB1 (phospholipase C beta 1)
- PSMB9 (proteasome 20S subunit beta 9)
- PSMF1 (proteasome inhibitor subunit 1)
- RARRES2 (retinoic acid receptor responder 2)
- RGCC (regulator of cell cycle)
- RGS1 (regulator of G protein signaling 1)
- RNASE6 (ribonuclease A family member 6)
- SAMSN1 (SAM domain, SH3 domain and nuclear localization signals 1)
- SCGB1D2 (secretoglobin family 1D member 2)
- SERPINA1 (serpin family A member 1)
- SLC6A8 (solute carrier family 6 member 8)
- SLC7A7 (solute carrier family 7 member 7)
- SPON2 (spondin 2)
- STON1 (stonin 1)
- SULF1 (sulfatase 1)
- TDO2 (tryptophan 2,3-dioxygenase)
- TESK1 (testis associated actin remodelling kinase 1)
- TFAP2A (transcription factor AP-2 alpha)
- TMEM35A (transmembrane protein 35A)
- TNFRSF21 (TNF receptor superfamily member 21)
- TNFSF10 (TNF superfamily member 10)
- TRIB1 (tribbles pseudokinase 1)
- TRIB3 (tribbles pseudokinase 3)
- TRIM2 (tripartite motif containing 2)
- VPS72 (vacuolar protein sorting 72 homolog)
- WARS1 (tryptophanyl-tRNA synthetase 1)
- XIST (X inactive specific transcript)

Decreased expression (44):
RPS27L, HOXC6, COL9A3, ATP6V1D, GSN, BEX1, HBB, MT1H, SLC27A2, DIO2, GATM, TCN1, MT1E, MCL1, CXCL1, UGCG, PLAC8, TFPI, TM4SF1, MT1HL1, TSLIG3A, CHIC2, CXCL12, CRIP1, MT1F,
IL6ST, DUSP22, CDKN1C, CDH2, APOD, PLAT, AKAP12, TGFBR2, MT1X, ZMAT3, CXCL8, RCAN1, CYTL1, TFF3, TBCB, STOM, TXNDC9, ANXA5, TNC

Set: BRD-K24201553_SB 269970 hydrochloride_HA1E_6.0_h_10.0_um
